# interleukin-2_mouse_Cytotoxic T cell line_GDS3222_ligand:214

Organism: Mus musculus
Source: Enrichr library Ligand Perturbations from GEO
Set type: genes differentially expressed after treatment with a ligand
Resource: http://www.ncbi.nlm.nih.gov/geo/

Up-regulated or higher (390):
1200015M12Rik, Arln, Hpf1, 2700079J08Rik, Bmerb1, 3930401B19Rik, Aco2, Acot7, Acp3, Acsl5, Actb, Actr3b, Adam19, Afp, Ahcy, Slfnlnc, Aimp2, Amd1, Ankrd37, Anp32b, Anxa8, Apex1, Aqp9, Arpc3, Atp11b,
Atp5f1d, Atp5mc3, Atp5me, Atp5mf, Atp5mk, Atp5pf, Atp6ap2, Basp1, Batf3, BC031181, BC094435, Bcap29, Bms1, Bnip3, Brinp3, Bsg, Bud31, Bzw1, C1qbp, Cacybp, Calr, Casp8, Cbfb, Ccnd2, Cct2,
Cct3, Cct5, Cct6a, Cct7, Cd48, Cd55, Cdk1, Cdk2ap1, Cdk6, Cdk8, Chchd1, Chchd4, Chsy1, Cisd1, Cisd3, Cish, Clnk, Clptm1l, Cmas, Cnbp, Cndp2, Cox17, Cox6a1, Cox7a2, Creld2,
Crisp1, Cse1l, Csn1s1, Csn2, Csn3, Cst7, Ctsz, Cyb5a, Cyba, Cycs, Cysltr1, Dad1, Ddit4, Degs1, Dek, Dhx15, Dis3, Dnajb11, Dnajc9, Dynll1, Dennd11, E430024C06RIK, Eef1e1, Eif2s1, Eif2s2,
Eif3c, Eif3g, Eif4a1, Eif4a2, Eif4a3, Eif5, Eif5a, Eif6, Elovl4, Emg1, Emilin2, Emp3, Eno1b, Eomes, Erh, Erp29, Errfi1, Fam20a, Fbl, Fen1, Fkbp1a, Fkbp2, Fth1, Fus, G3bp2,
Gadd45g, Gcsh, Ghitm, Gm10293, Gm11847, Gm13363, GM19420, GM19558, Gm2710, Speer1h, Gm6788, Gm7334, Gm8096, Gnl3, Golga7, Gorasp2, Gpd2, Gps1, Gpx1, Gpx8, Grpel1, Gzmb, Hars1, Havcr2, Hax1,
Hbegf, Hint1, H2ac23, Hk2, Hmgb1, Hnrnpab, Hnrnpf, Hnrnpu, Hopx, Hsd17b12, Hsp90aa1, Hsp90b1, Hspa5, Hspa8, Hspd1, Hspe1, Hsph1, Id2, Ier3, Ifitm2, Il23a, Il2ra, Il2rb, Impdh2, Irf8,
Itga6, Kcnmb2, Kpna2, Larp1, Lat, Lcp1, Ldha, Leprot, Lgals3, Lilrb4a, Llph, Lman1, LOC381765, LOC665506, Lrp12, Lrrc59, Lrrc8c, Lsm3, Lsm4, Lta, Ltb4r1, Lyar, Mad2l1, Magohb, Manf,
Mat2a, Mcm2, Mcm4, Mcm5, Mcm6, Mcm7, Mdh2, Mgat2, Mien1, Mmadhc, Mob1a, Mogs, Morf4l2, Mrfap1, Mrpl12, Mrps17, Mrto4, Mthfd2, Mybbp1a, Myc, Naf1, Ndfip1, Ndufa12, Ndufb3, Nfil3,
Nhp2, Nifk, Nkg7, Nop10, Nop56, Npm1, Ca2, Nucleolin, Nudcd2, Nup35, Nup62, Nup85, Oat, Odc1, Orc6, Ost4, Ostc, P4hb, Padi2, Paics, Pcna, Pdap1, Pdcd5, Pdia3, Pdia6,
Pebp1, Pecam1, Pfdn4, Pfn1, Pgam1, Phb1, Phgdh, Pilrb1, Pim3, Pin1, Pkm, Pno1, Polr1d, Polr2k, Polr2l, Pomp, Ppa1, Ppia, Ppp1r3b, Prf1, Prmt1, Prmt5, Procr, Psat1, Psma2,
Psma3, Psma4, Psma7, Psmb7, Psmd12, Psmd14, Psmd6, Pstpip1, Ptges3, Ptma, Qdpr, RAB1, Ran, Ranbp1, Rars1, Rbbp7, Rbms1, Rbmxl1, Rfc3, Rgs18, Rheb, Rhoq, Rhox2a, Rhox5, Romo1,
Rpia, Rpn1, Rpn2, Rps27l, Rras2, Rrm2, Rrs1, Rsl1d1, Sdhb, Sec11c, Sec23b, Sec61g, Selenos, Septin9, Serbp1, Serp1, Set, Slc2a1, Slc35b1, Slc44a2, Snrnp27, Snrpb, Snrpd2, Snu13, Spcs1,
Spcs2, Spcs3, Srm, Srp14, Srp19, Srp54a, Srp9, Srsf2, Srsf5, Srsf7, Srsf9, Ssr2, Ssr3, Ssrp1, Stk39, Stt3b, Sub1, Sumo2, Syngr2, Tcp1, Tent5a, Tes, Tfdp1, Tgfb1, Thy1,
Timm10, Timm17a, Timm23, Timm8a1, Tipin, Tk1, Tm6sf1, Tmco1, Tmed2, Tmed5, Tmed9, Tmem119, Tmem165, Tmx1, Tnfrsf11b, Tnfrsf18, Tnfrsf9, Tomm5, Tpi1, Tuba1b, Tuba4a, Tubb5, Tubb6, Tubg1, U2af1,
Uqcrb, Uso1, Usp1, Usp39, Utp4, Vcp, Vdac2, Wdr1, Wnk1, Xpo1, Ybx3, Ywhah, Zbtb32, Znhit1, Znrf2

Down-regulated or lower (210):
Gm5526, Rbl2, Rpl31-ps12, Rps15a, Rpl3, Ctla2a, Rpl36, Abracl, Pld3, Selenop, Serpine2, Ndufs2, Rpl19, S100a6, Rpl28, Zfas1, Rps7, Map1lc3b, Eif3f, Rplp1, Selplg, Plcg2, Rps15, Ptpn22, Dennd4c,
Rpl7, H2-Q7, Kars1, Ypel3, Stk17b, Supt4b, Npc2, Akr1a1, Gm10268, Gm12508, Tmsb10, H2-L, Rps23, Rps11, LOC100044627, Rps28, Rpl34, Cd3g, Rpl4, Rgs1, Gabarap, Rps13, Serinc3, Rps24, Ctsd,
Cdc42ep3, Rps27a, Rpl39, Haus8, Gm4076, Eef2, Tbc1d10c, Psenen, Ly6c1, Nherf1, Gzmd, Tagln2, Nup210, Pde3b, Rpl10a, Ifitm1, Rpl18a, Shisa5, Rpsa, Sh3bgrl3, Rps12, Gyg1, Lax1, Rps12-ps24, Myo1g,
Tmem50a, Rpl37rt, Rpl14, Grina, Rps16-ps2, Gpi1, Sash3, Ndufa1, Paip2, Plac8, Jdp2, Dazap2, S100a4, Prr13, Acadl, Rps18-ps6, Eif1, LOC100048552, Rpl13, 9630010G10Rik, Grn, Fasl, Trp53inp1, Rnaset2b, Gzmc,
H2-Q6, Cfl1, Vasp, Rps29, Gm8225, Gm12191, Rps19, Btg1, AW112010, Ncf4, Rp9, Rps4x, Epsti1, Ptprc, Sqstm1, Rpl23, Rpl22, S100a10, Cnn2, Eef1b2, H2-T23, Dsc2, Aldoa, Rpl10, Laptm5,
Vim, Mt1, Rplp2, Fcgr3, Arhgdib, Rps6ka1, Gstm1, Ero1a, Gzmk, Macroh2a1, Sat1, Rpl22l1, Rpl17, S100a11, Cd53, Rpl26, Dctn6, Sema4a, Atp6v0d1, Os9, Rps21, Fau, Tmsb4x, Tbca, Rps9,
Rpl36a, Cnppd1, Ifitm3, Plin2, Sdf2, Esyt1, Atp5pd, Gpx4, Rpl23a, Gnai2, Rpl17-ps10, Glrx, Mt2, LOC100503055, Mknk2, Gm3150, Rpl13a, Pglyrp1, Txnip, Rpl37a, Hmgcs1, LOC630855, Ctsw, Uba52, Rps20,
Sytl2, Pcbp2, Rilpl2, Rpl38, Rplp0, Anxa1, Cd52, Cox7a2l, Rpl11, Rps5, Itm2b, Saraf, Ctla2b, Adcy7, Rpl31-ps17, Lrp10, Rps27rt, Gpsm3, Hp1bp3, Rpl35a, Gzmg, Tmsb15a, Gzmf, Rac2, Itgax,
Eif4b, 2410006H16Rik, Hmgn2-ps1, Cox4i1, Rpl7a, Tprg1l, Rpl32, Rps10, Rpl27, Rpl27a

Study: GDS3222
